CPC014 MCF7 6H-hy-10344-10.0
Homo sapiens, Enrichr library LINCS L1000 Chem Pert

Set type: genes differentially expressed after treatment with a drug or compound
Resource: https://clue.io/

Up-regulated or higher (23):
- ODAD2 (outer dynein arm docking complex subunit 2)
- SPICE1 (spindle and centriole associated protein 1)
- CCND2 (cyclin D2)
- CCNA2 (cyclin A2)
- KIF3B (kinesin family member 3B)
- CACNA1G (calcium voltage-gated channel subunit alpha1 G)
- SIGLEC8 (sialic acid binding Ig like lectin 8)
- ARHGEF17 (Rho guanine nucleotide exchange factor 17)
- INE1 (inactivation escape 1)
- EBP (EBP cholestenol delta-isomerase)
- PTMA (prothymosin alpha)
- NTRK2 (neurotrophic receptor tyrosine kinase 2)
- GPER1 (G protein-coupled estrogen receptor 1)
- HK1 (hexokinase 1)
- ADAM17 (ADAM metallopeptidase domain 17)
- ADCY3 (adenylate cyclase 3)
- CALU (calumenin)
- NPHP4 (nephrocystin 4)
- LOC440434
- STK39 (serine/threonine kinase 39)
- CAPN10 (calpain 10)
- COX7A2 (cytochrome c oxidase subunit 7A2)
- SMNDC1 (survival motor neuron domain containing 1)

Down-regulated or lower (15):
- AGFG2 (ArfGAP with FG repeats 2)
- CDC40 (cell division cycle 40)
- COL11A2 (collagen type XI alpha 2 chain)
- COL18A1 (collagen type XVIII alpha 1 chain)
- CYLD (CYLD lysine 63 deubiquitinase)
- DPP6 (dipeptidyl peptidase like 6)
- EED (embryonic ectoderm development)
- JPT2 (Jupiter microtubule associated homolog 2)
- KLHL21 (kelch like family member 21)
- LAMA3 (laminin subunit alpha 3)
- NFE2L2 (NFE2 like bZIP transcription factor 2)
- NUSAP1 (nucleolar and spindle associated protein 1)
- PCLAF (PCNA clamp associated factor)
- RFC2 (replication factor C subunit 2)
- TSPAN4 (tetraspanin 4)
